LJI308_NCI-H460
Homo sapiens, Harmonizome dataset Tahoe Therapeutics Tahoe 100M Perturbation Atlas

LJI308 perturbation in NCI-H460 cell line (Tahoe Therapeutics)

Set type: drug perturbation
Association: gene-drug perturbation associations by differential expression of gene following drug perturbation
Measurement: gene expression by RNA-seq

Increased expression (100):
CD55, HNRNPA2B1, CDH11, HSP90B1, TM4SF1, PTMA, NPM1, TPT1, HSPA5, CANX, GDA, ENO1, TXNRD1, FTL, RPLP1, RPS12, COL8A1, RPL4, LDHA, RPS8, RPL23, PGK1, EIF3A, CYP1B1, BZW1,
DYNC1H1, GRAMD1B, MT2A, EZR, RPL31, SPTBN1, RPL26, ZC3HAV1, AHNAK, EIF1, RPL12, B2M, ASPH, RPL37A, TFPI2, TBXT, RPS3, PM20D1, NAMPT, RPS19, HLA-B, ITPRID2, RPS27, PCBP2, WARS1,
SPOCK1, MCL1, RPL13A, RPS27A, UBC, ZEB2, CALR, RPL27, SQSTM1, SPAG9, SMYD3, RPS24, NAP1L1, CENPF, DNAJC5, KYNU, NUCKS1, MYL6, RPS16, SLC39A8, ACTG1, IFIH1, TGFBR1, RPL36A, APP,
RPS14, IFIT3, RPL3, YWHAE, MKI67, SFTPA2, KRT19, FNDC3A, RPL9, PDLIM5, RBM39, IQGAP1, HNRNPU, DDX5, RPLP0, BMERB1, NCOA7, CTNNA1, OASL, IGF1R, SOX4, KDM3A, RPL35A, CXCL8, SRGAP1

Decreased expression (100):
- PSD3 (pleckstrin and Sec7 domain containing 3)
- EFNA5 (ephrin A5)
- IGFBP3 (insulin like growth factor binding protein 3)
- GAPDH (glyceraldehyde-3-phosphate dehydrogenase)
- HSP90AA1 (heat shock protein 90 alpha family class A member 1)
- DPP10 (dipeptidyl peptidase like 10)
- GBE1 (1,4-alpha-glucan branching enzyme 1)
- COL5A2 (collagen type V alpha 2 chain)
- PRKN (parkin RBR E3 ubiquitin protein ligase)
- PLEKHA5 (pleckstrin homology domain containing A5)
- AUTS2 (activator of transcription and developmental regulator AUTS2)
- FN1 (fibronectin 1)
- LSAMP (limbic system associated membrane protein)
- IMMP2L (inner mitochondrial membrane peptidase subunit 2)
- PHLDA1 (pleckstrin homology like domain family A member 1)
- AGAP1 (ArfGAP with GTPase domain, ankyrin repeat and PH domain 1)
- MARCHF1 (membrane associated ring-CH-type finger 1)
- SLC2A13 (solute carrier family 2 member 13)
- NRCAM (neuronal cell adhesion molecule)
- LIMCH1 (LIM and calponin homology domains 1)
- PTEN (phosphatase and tensin homolog)
- MBD5 (methyl-CpG binding domain protein 5)
- KMT2E (lysine methyltransferase 2E (inactive))
- SEMA3A (semaphorin 3A)
- DENND1A (DENN domain containing 1A)
- EGR1 (early growth response 1)
- PDE3A (phosphodiesterase 3A)
- ATP1B3 (ATPase Na+/K+ transporting subunit beta 3)
- DNER (delta/notch like EGF repeat containing)
- RNF145 (ring finger protein 145)
- MAML3 (mastermind like transcriptional coactivator 3)
- TMEM144 (transmembrane protein 144)
- ASCC3 (activating signal cointegrator 1 complex subunit 3)
- NHSL1 (NHS like 1)
- LAMA5 (laminin subunit alpha 5)
- COL4A5 (collagen type IV alpha 5 chain)
- RAD51B (RAD51 paralog B)
- PDIA3 (protein disulfide isomerase family A member 3)
- NBEAL1 (neurobeachin like 1)
- EPHA4 (EPH receptor A4)
- CHD1 (chromodomain helicase DNA binding protein 1)
- HELZ (helicase with zinc finger)
- CTNND2 (catenin delta 2)
- GNGT1 (G protein subunit gamma transducin 1)
- HDAC4 (histone deacetylase 4)
- PLCB4 (phospholipase C beta 4)
- NCOR2 (nuclear receptor corepressor 2)
- MYO9A (myosin IXA)
- SDCCAG8 (SHH signaling and ciliogenesis regulator SDCCAG8)
- IL1RAP (interleukin 1 receptor accessory protein)
- CADM2 (cell adhesion molecule 2)
- GLIS3 (GLIS family zinc finger 3)
- PTPRD (protein tyrosine phosphatase receptor type D)
- P4HA1 (prolyl 4-hydroxylase subunit alpha 1)
- EPB41L3 (erythrocyte membrane protein band 4.1 like 3)
- NPAS2 (neuronal PAS domain protein 2)
- NCKAP5 (NCK associated protein 5)
- PAG1 (phosphoprotein membrane anchor with glycosphingolipid microdomains 1)
- CNOT2 (CCR4-NOT transcription complex subunit 2)
- SOX6 (SRY-box transcription factor 6)
- CITED2 (Cbp/p300 interacting transactivator with ED-rich tail 2)
- PFN1 (profilin 1)
- WWTR1 (WW domain containing transcription regulator 1)
- DOCK7 (dedicator of cytokinesis 7)
- PRKAA2 (protein kinase AMP-activated catalytic subunit alpha 2)
- EYA4 (EYA transcriptional coactivator and phosphatase 4)
- MYOF (myoferlin)
- LAMB1 (laminin subunit beta 1)
- USP34 (ubiquitin specific peptidase 34)
- MGAT5 (alpha-1,6-mannosylglycoprotein 6-beta-N-acetylglucosaminyltransferase)
- CA12 (carbonic anhydrase 12)
- ADARB1 (adenosine deaminase RNA specific B1)
- BPNT2 (3'(2'), 5'-bisphosphate nucleotidase 2)
- PLCB1 (phospholipase C beta 1)
- VCL (vinculin)
- ITPK1 (inositol-tetrakisphosphate 1-kinase)
- SERPINB2 (serpin family B member 2)
- FLRT2 (fibronectin leucine rich transmembrane protein 2)
- ADAMTS6 (ADAM metallopeptidase with thrombospondin type 1 motif 6)
- CXCL1 (C-X-C motif chemokine ligand 1)
- CEP170 (centrosomal protein 170)
- SLCO4A1 (solute carrier organic anion transporter family member 4A1)
- ABL1 (ABL proto-oncogene 1, non-receptor tyrosine kinase)
- TNRC6C (trinucleotide repeat containing adaptor 6C)
- KDM4C (lysine demethylase 4C)
- DPY19L1 (dpy-19 like C-mannosyltransferase 1)
- TMEM178B (transmembrane protein 178B)
- DTNA (dystrobrevin alpha)
- CALM1 (calmodulin 1)
- MCTP1 (multiple C2 and transmembrane domain containing 1)
- MSN (moesin)
- LAMB4 (laminin subunit beta 4)
- CTSC (cathepsin C)
- PCDH9 (protocadherin 9)
- GNPDA1 (glucosamine-6-phosphate deaminase 1)
- PTPN12 (protein tyrosine phosphatase non-receptor type 12)
- SEMA3D (semaphorin 3D)
- ERO1A (endoplasmic reticulum oxidoreductase 1 alpha)
- PAPPA (pappalysin 1)
- CHD1L (chromodomain helicase DNA binding protein 1 like)
